Organism: Homo sapiens
Source: Harmonizome dataset NIBR DRUG-seq U2OS MoA Box Gene Expression Profiles
Set type: drug perturbation
Association: gene-drug perturbation associations by differential expression of gene following drug perturbation
Measurement: gene expression by RNA-seq

Increased expression (6):
- MYL6 (myosin light chain 6)
- RPL31 (ribosomal protein L31)
- TMSB10 (thymosin beta 10)
- RPL26 (ribosomal protein L26)
- UQCRQ (ubiquinol-cytochrome c reductase complex III subunit VII)
- COX6C (cytochrome c oxidase subunit 6C)

Decreased expression (4):
CTXN1 SCMH1 MECP2 PMEPA1

Set: AA-13-DN24_0.01uM
Dose=0.01uM, Eliprodil, NMDA Antagonists targeting GRIN1 (Novartis, 60703)
Link: https://pubchem.ncbi.nlm.nih.gov/compound/60703
